Organism: Homo sapiens
Source: Harmonizome dataset Tahoe Therapeutics Tahoe 100M Perturbation Atlas
Set type: drug perturbation
Association: gene-drug perturbation associations by differential expression of gene following drug perturbation
Measurement: gene expression by RNA-seq

Increased expression (100):
- FLNB (filamin B)
- KRT18 (keratin 18)
- NDRG1 (N-myc downstream regulated 1)
- GPRC5A (G protein-coupled receptor class C group 5 member A)
- RPS12 (ribosomal protein S12)
- HSP90AB1 (heat shock protein 90 alpha family class B member 1)
- RPL3 (ribosomal protein L3)
- EEF2 (eukaryotic translation elongation factor 2)
- AREG (amphiregulin)
- EREG (epiregulin)
- CEMIP (cell migration inducing hyaluronidase 1)
- PTMA (prothymosin alpha)
- RPL37A (ribosomal protein L37a)
- RPS3 (ribosomal protein S3)
- DDIT4 (DNA damage inducible transcript 4)
- FAM13A (family with sequence similarity 13 member A)
- PABPC1 (poly(A) binding protein cytoplasmic 1)
- ESYT2 (extended synaptotagmin 2)
- EZR (ezrin)
- ITPRID2 (ITPR interacting domain containing 2)
- NACA (nascent polypeptide associated complex subunit alpha)
- MXI1 (MAX interactor 1, dimerization protein)
- ERRFI1 (ERBB receptor feedback inhibitor 1)
- RPS4X (ribosomal protein S4 X-linked)
- MYH9 (myosin heavy chain 9)
- PLAUR (plasminogen activator, urokinase receptor)
- PTPRR (protein tyrosine phosphatase receptor type R)
- P4HA1 (prolyl 4-hydroxylase subunit alpha 1)
- GBE1 (1,4-alpha-glucan branching enzyme 1)
- TNS4 (tensin 4)
- ITGB4 (integrin subunit beta 4)
- PIGR (polymeric immunoglobulin receptor)
- RPL26 (ribosomal protein L26)
- HSD17B12 (hydroxysteroid 17-beta dehydrogenase 12)
- RPL23 (ribosomal protein L23)
- SET (SET nuclear proto-oncogene)
- RPL5 (ribosomal protein L5)
- TMSB4X (thymosin beta 4 X-linked)
- HSPA8 (heat shock protein family A (Hsp70) member 8)
- TXNIP (thioredoxin interacting protein)
- RNF43 (ring finger protein 43)
- RPS29 (ribosomal protein S29)
- DSPP (dentin sialophosphoprotein)
- DNM2 (dynamin 2)
- CALR (calreticulin)
- EHF (ETS homologous factor)
- EEF1A1 (eukaryotic translation elongation factor 1 alpha 1)
- UBA6 (ubiquitin like modifier activating enzyme 6)
- ACBD3 (acyl-CoA binding domain containing 3)
- KLF3 (KLF transcription factor 3)
- RPL7A (ribosomal protein L7a)
- CSDE1 (cold shock domain containing E1)
- TM9SF2 (transmembrane 9 superfamily member 2)
- CDK19 (cyclin dependent kinase 19)
- RPS17 (ribosomal protein S17)
- RPL18 (ribosomal protein L18)
- EPHA2 (EPH receptor A2)
- DNAJC5 (DnaJ heat shock protein family (Hsp40) member C5)
- PLEC (plectin)
- PRRC2C (proline rich coiled-coil 2C)
- RPS8 (ribosomal protein S8)
- KIF5B (kinesin family member 5B)
- ESRP1 (epithelial splicing regulatory protein 1)
- KTN1 (kinectin 1)
- RPS2 (ribosomal protein S2)
- RPL17-C18orf32 (RPL17-C18orf32 readthrough)
- CDCP1 (CUB domain containing protein 1)
- PNN (pinin, desmosome associated protein)
- TAF15 (TATA-box binding protein associated factor 15)
- TPM3 (tropomyosin 3)
- UACA (uveal autoantigen with coiled-coil domains and ankyrin repeats)
- MUC6 (mucin 6, oligomeric mucus/gel-forming (gene/pseudogene))
- RPL36 (ribosomal protein L36)
- MINK1 (misshapen like kinase 1)
- MORF4L2 (mortality factor 4 like 2)
- BNIP3L (BCL2 interacting protein 3 like)
- SRP14 (signal recognition particle 14)
- SEMA4B (semaphorin 4B)
- RPS27A (ribosomal protein S27a)
- RPLP2 (ribosomal protein lateral stalk subunit P2)
- ABHD17C (abhydrolase domain containing 17C, depalmitoylase)
- TMF1 (TATA element modulatory factor 1)
- EIF4H (eukaryotic translation initiation factor 4H)
- BCL2L1 (BCL2 like 1)
- RPL9 (ribosomal protein L9)
- USP34 (ubiquitin specific peptidase 34)
- PTPRF (protein tyrosine phosphatase receptor type F)
- ARHGAP5 (Rho GTPase activating protein 5)
- ATXN1 (ataxin 1)
- RPS18 (ribosomal protein S18)
- SERINC1 (serine incorporator 1)
- COX6C (cytochrome c oxidase subunit 6C)
- AVL9 (AVL9 cell migration associated)
- TNIP1 (TNFAIP3 interacting protein 1)
- MCL1 (MCL1 apoptosis regulator, BCL2 family member)
- TPM4 (tropomyosin 4)
- H1-4 (H1.4 linker histone, cluster member)
- SERPINB1 (serpin family B member 1)
- AFDN (afadin, adherens junction formation factor)
- JAG1 (jagged canonical Notch ligand 1)

Decreased expression (100):
- GAPDH (glyceraldehyde-3-phosphate dehydrogenase)
- HSPA5 (heat shock protein family A (Hsp70) member 5)
- HSP90B1 (heat shock protein 90 beta family member 1)
- SLC12A2 (solute carrier family 12 member 2)
- CD55 (CD55 molecule (Cromer blood group))
- TMSB10 (thymosin beta 10)
- FTH1 (ferritin heavy chain 1)
- GMDS (GDP-mannose 4,6-dehydratase)
- ALCAM (activated leukocyte cell adhesion molecule)
- MYO1E (myosin IE)
- ACTG1 (actin gamma 1)
- NPSR1 (neuropeptide S receptor 1)
- LMO7 (LIM domain 7)
- GPHN (gephyrin)
- EPS8 (EGFR pathway substrate 8, signaling adaptor)
- RPL35A (ribosomal protein L35a)
- HMGA1 (high mobility group AT-hook 1)
- NALF1 (NALCN channel auxiliary factor 1)
- PHLDA1 (pleckstrin homology like domain family A member 1)
- HSP90AA1 (heat shock protein 90 alpha family class A member 1)
- RPLP0 (ribosomal protein lateral stalk subunit P0)
- BCAT1 (branched chain amino acid transaminase 1)
- EXT1 (exostosin glycosyltransferase 1)
- ATP2B1 (ATPase plasma membrane Ca2+ transporting 1)
- POTEF (POTE ankyrin domain family member F)
- H1-0 (H1.0 linker histone)
- SLC7A11 (solute carrier family 7 member 11)
- CCND1 (cyclin D1)
- ATP1B1 (ATPase Na+/K+ transporting subunit beta 1)
- MT2A (metallothionein 2A)
- VCL (vinculin)
- PDIA3 (protein disulfide isomerase family A member 3)
- LGR4 (leucine rich repeat containing G protein-coupled receptor 4)
- IARS1 (isoleucyl-tRNA synthetase 1)
- ANXA2 (annexin A2)
- HMGB1 (high mobility group box 1)
- PTPRK (protein tyrosine phosphatase receptor type K)
- TTC3 (tetratricopeptide repeat domain 3)
- PELI1 (pellino E3 ubiquitin protein ligase 1)
- PPP3CA (protein phosphatase 3 catalytic subunit alpha)
- POF1B (POF1B actin binding protein)
- AGR2 (anterior gradient 2, protein disulphide isomerase family member)
- RNF145 (ring finger protein 145)
- SVIL (supervillin)
- TUBB4B (tubulin beta 4B class IVb)
- ZSWIM6 (zinc finger SWIM-type containing 6)
- RAB3GAP1 (RAB3 GTPase activating protein catalytic subunit 1)
- RPLP1 (ribosomal protein lateral stalk subunit P1)
- DYRK1A (dual specificity tyrosine phosphorylation regulated kinase 1A)
- LOC102724023 (glutamine amidotransferase class 1 domain containing 3B)
- P4HB (prolyl 4-hydroxylase subunit beta)
- REV3L (REV3 like, DNA directed polymerase zeta catalytic subunit)
- GRIN2B (glutamate ionotropic receptor NMDA type subunit 2B)
- RTN3 (reticulon 3)
- PPDPF (pancreatic progenitor cell differentiation and proliferation factor)
- RAB7A (RAB7A, member RAS oncogene family)
- BTG1 (BTG anti-proliferation factor 1)
- PDLIM5 (PDZ and LIM domain 5)
- ANKRD17 (ankyrin repeat domain 17)
- GAREM1 (GRB2 associated regulator of MAPK1 subtype 1)
- TUBA1B (tubulin alpha 1b)
- SIK3 (SIK family kinase 3)
- VDAC1 (voltage dependent anion channel 1)
- FOSB (FosB proto-oncogene, AP-1 transcription factor subunit)
- FOXO1 (forkhead box O1)
- DDX17 (DEAD-box helicase 17)
- RAB10 (RAB10, member RAS oncogene family)
- KPNB1 (karyopherin subunit beta 1)
- PGK1 (phosphoglycerate kinase 1)
- ARIH1 (ariadne RBR E3 ubiquitin protein ligase 1)
- EPHB2 (EPH receptor B2)
- CSNK1G3 (casein kinase 1 gamma 3)
- ATP5F1B (ATP synthase F1 subunit beta)
- JMJD1C (jumonji domain containing 1C)
- SLCO1B3-SLCO1B7 (SLCO1B3-SLCO1B7 readthrough)
- TSC22D2 (TSC22 domain family member 2)
- MAGI3 (membrane associated guanylate kinase, WW and PDZ domain containing 3)
- PALLD (palladin, cytoskeletal associated protein)
- PITPNC1 (phosphatidylinositol transfer protein cytoplasmic 1)
- CENPF (centromere protein F)
- GREB1L (GREB1 like retinoic acid receptor coactivator)
- ASH1L (ASH1 like histone lysine methyltransferase)
- ZNRF3 (zinc and ring finger 3)
- CTBP2 (C-terminal binding protein 2)
- GNB1 (G protein subunit beta 1)
- PRKDC (protein kinase, DNA-activated, catalytic subunit)
- MED13 (mediator complex subunit 13)
- DHX15 (DEAH-box helicase 15)
- ABLIM1 (actin binding LIM protein 1)
- ARHGAP42 (Rho GTPase activating protein 42)
- MT1X (metallothionein 1X)
- USP3 (ubiquitin specific peptidase 3)
- FBXO11 (F-box protein 11)
- MT1E (metallothionein 1E)
- ENO1 (enolase 1)
- VWA8 (von Willebrand factor A domain containing 8)
- PIP5K1B (phosphatidylinositol-4-phosphate 5-kinase type 1 beta)
- MGST1 (microsomal glutathione S-transferase 1)
- SYNE2 (spectrin repeat containing nuclear envelope protein 2)
- CADPS (calcium dependent secretion activator)

Set: Malotilate_LS 180
Malotilate perturbation in LS 180 cell line (Tahoe Therapeutics)
